# 7d AMT

Organism: Rattus norvegicus
Source: Enrichr library TG GATES 2020
Set type: genes differentially expressed in rat or human cells and tissues after a compound
Resource: https://toxico.nibiohn.go.jp/english/

Genes (492):
Decr1, Crym, Frzb, Spc24, Ednra, Raph1, Cyp4a8, Saxo6, Aurkb, Fndc4, Ltbr, Ppia, Pla2g2a, Pex19, Pdgfrb, Knstrn, Enc1, Plk4, Mcf2l, Cdk1, Vsig10, Cyb561, Ncaph, Klrg1, Esco2,
Inmt, Ccne2, Nr1d1, Alas1, Glyatl2, Lgals1, Stbd1, Fdft1, H6pd, Cenpq, Col1a2, Spc25, Enpp2, Gde1, Abcb1a, Kynu, Fbxo27, Slc6a9, Abcc3, Ca1, Bkgd, Haus4, Abcc4, Slfn3, Evc,
Prmt2ip, RT1-S3, Ipo11, Gsta3, Sgk1, Ifgga2l1, Ccdc80, Alox15, LOC102554026, Alas2, Irak3, LOC684841, LOC102550824, Ccnb1, Birc5, Inhbb, Cndp2, Efna1, Cyp2j3, Slc28a2, Slc16a12, Rab27a, Adh4, Kifc1, Bcl3,
Epb41, Pla2g12a, Il13ra2, Sc5d, Irf9, Ptpn21, Smc4, Xiap, Lcn2, Ccnf, Ccnb2, Igfals, Ugt2a1, Vnn1, Tacc3, Arhgap11a, Wfdc21, Ska1, Myh10, Ect2, Pcsk6, St8sia1, Hao1, Gas6, Fabp5,
Dennd2a, LOC100912606, Olfml2b, Cabcoco1, Uba7, Tnfaip2, Eml4, Unc5cl, Dop1b, Cmtm6, Ech1, Coq10b, Mapkapk2, Tstd3, Ptdss2, Scpep1, Rt1-ec2, Ucp2, Cyp26b1, Slc44a1, Rbfa, Mtmr7, Itgb3bp, Adamts9, Sqle,
Paqr9, Il1rn, Il7r, Pabpc1l2a, Kifc3, Apol9a, Nrep, Mmgt1, Adora2b, Map4k4, Epha3, Cdca2, Dtymk, Mcm4, Casp12, Tmprss2, Tnfsf13, Lgals3bp, Cib2, Ankh, Slc16a7, Chmp4c, Fcer1g, C2h4orf46, Sult2a6,
Col1a1, Ano7, Casp4, GM4961, Slco1b2, Cks2, Kif11, AMD2, Il1r1, Ppm1k, Rbl1, Dctpp1, Sh3glb1, Nrg1, Pter, Npas2, Cyfip2, Fkbp11, Ets2, Lpar6, Chka, Arhgef28, Ifit1, Aldh5a1, Irf7,
Prc1, Prkaca, Ndufaf4, Dlgap5, Cadm1, Zfp874b, Gulo, Trib1, Racgap1, Kif18b, Sds, Tardbp, Slc9d1, Vps37b, Slc22a8, Nuf2, Fads3, Akr7a3, Isg15, Esm1, Cdkn1a, Hdac2, Iqgap3, Vav2, Nrbp2,
Lepr, Bub1, RBM12B1, Ly6e, Hsd17b7, Dlgap1, Cyp2j4, Nox4, Ccdc66, Popdc2, Ube2c, Ppp2r1b, Cdca5l1, App, Mios, Cdc25b, Veph1, Cenpw, Scn1b, Usp18, Aurka, Lbp, H1f10, Cwc25, Bmf,
Mnd1, Gas5, Zfp367, Inhbc, R3hdm2, Xk, ALDR5, Xbp1, Kif23, Hsd3b7, DSG1A, Ccl6, Cers6, Gabarapl1, Snx11, Mx2, Evi2b, Slpi, Cxcl13, Arl6ip1, Sack1d, Shcbp1, Nectin2, Fbln5, Sub1,
Acsm2, Ezh2, Otud1, Slc4a4, Ctf1, Tcf19, Plk1, Tubb5, Slc22a5, Tsx, Mki67, Slc5a3, Ahsp, Aco1, Emp1, Setd4, Slc17a4, Cenpf, Fabp7, Plin2, Nusap1, Dipk1a, Asf1b, Fcgr3a, Ppcs,
Tsc22d1, Lgsn, Tmem144, Ttk, Hexb, Cdca3, Atl3, Crebzf, LOC100366216, Acot4, Adipor2, Akr1c3, Grtp1, Sorl1, Gadd45g, Osgin1, Tmem97, Crybg2, Aspm, Slc6a6, Timm10b, Pttg1, Kcnk5, Rpa1, Col5a2,
Pcsk9, GM14744, Rsad2, Dab1, Cyp4f6, Prim2, Socs2, Acsm5, Slc13a4, St8sia3, Slco1a4, Cdca8, Cep70, Bdh1, LOC134484068, Hspa4, LOC100912167, GM13377, LOC501038, Cdc50b, Slco1a6, Fgl1, Ablim1, Dhx58, Rfc4,
Dusp1, Pygl, Hacl1, Ugt2b1, Pcdh18, H2ax, Anxa2, Foxm1, Psat1, Sh3gl3, Ccnd1, Frmpd4, Bpgm, Btg3, Afp, LOC100911719, Hmmr, Tmsb4x, Gstm4, Tnfrsf9, Cyp2t1, Tbc1d31, Cmpk2, Scd, Meox2,
Cd14, Zfp292, Pklr, Loxl2, St6galnac4, Top2a, Gstm3, Ifit3, Elovl5, Crem, LOC100909928, Epcam, Hmgn2, Kif20b, Mcm6, Por, Cdkn2c, Slc35e3, LOC100911627, Ube2t, Prim1, Lox, Hnrnpdl, Steap3, Ugt2b34,
Chd1l, Tmem106b, Cdc20, Gadd45b, Fam89a, Sri, Serpinh1, Msmo1, Mkrn1, Nupr1, Slc25a25, Gpd1l, Ripply1, Tubb6, Fabp2, Rnf144a, Ca3, Cux2, Ccna2, Prxl2b, Klf6, Sdr42e1, Cmss1, Ca2, Tom1l2,
Sik2, Spon2, Slc30a1, Idi1, Bdh2, Got1, Lrp2, Cdkn3, Abhd2, Tyms, Sult2a2, Zfp90, Aldh1a1, Hbb-b1, Trim24, Phtf1, Slc50a1, Pclaf, Psma7, Psmb9, Bnip3, Neto2, LOC100909782, Ubash3a, Abcc9,
Eif4ebp2, Prlr, Zfp36l2, Depdc1b, Stac3, Ephx1, Cenpk, Afm, Dnajc21, Fbxl17l1, MUP8, Trim59, Reep6, Lcmt1, Prpf4b, Dsc2, Zdhhc23, Cyp51, Ttc8, RT1-Db1, Ivd, Ptprf, Hao2, Akr1d1, Kif20a,
Mad2l1, LOC102546766, Gbp7, Dut, Rrm1, Pbk, Cyp1a1, Rcan1, Oas1a, Mup4l1, Bambi, Stat3, Myorg, Hyls1, Reck, Atxn1l, Zdhhc2, Lrp5, Csrp1, Cyp2a1, Dscc1, Nqo1, Serpina6, Apol7a, Mcm10,
Fads2, Nr1d2, Spin2b, Pfkfb1, Fmo2, Slc27a5, Orm1, Espl1, Cimap1b, Rad51b, Cyp3a23-3a1, Macir, Ppp1r26, Ldhd, Ugt2b34l1, Manba, Kif22
